Set: BRD-K37687095_AZD-8330_HA1E_24_h_3.33_um
Species: Homo sapiens
Database: Harmonizome dataset LINCS L1000 CMAP Signatures of Differentially Expressed Genes for Small Molecules
Set type: small molecule perturbation
Association: gene-small molecule associations by differential expression of gene following small molecule perturbation
Measurement: gene expression by L1000 assay

Increased expression (62):
- 1060P11.3
- ABLIM1 (actin binding LIM protein 1)
- ACSL1 (acyl-CoA synthetase long chain family member 1)
- AQP1 (aquaporin 1 (Colton blood group))
- ARG2 (arginase 2)
- ARID5B (AT-rich interaction domain 5B)
- ATF3 (activating transcription factor 3)
- ATP6V1D (ATPase H+ transporting V1 subunit D)
- BAMBI (BMP and activin membrane bound inhibitor)
- BPGM (bisphosphoglycerate mutase)
- CALB1 (calbindin 1)
- CCL2 (C-C motif chemokine ligand 2)
- CD9 (CD9 molecule)
- CFLAR (CASP8 and FADD like apoptosis regulator)
- CRYAB (crystallin alpha B)
- CSRP2 (cysteine and glycine rich protein 2)
- CST1 (cystatin SN)
- CX3CL1 (C-X3-C motif chemokine ligand 1)
- CXCL10 (C-X-C motif chemokine ligand 10)
- DEPTOR (DEP domain containing MTOR interacting protein)
- DLK1 (delta like non-canonical Notch ligand 1)
- EDN1 (endothelin 1)
- EFNA1 (ephrin A1)
- EGF (epidermal growth factor)
- FGFR2 (fibroblast growth factor receptor 2)
- FGG (fibrinogen gamma chain)
- FMO3 (flavin containing dimethylaniline monoxygenase 3)
- FST (follistatin)
- GAGE3
- GSN (gelsolin)
- H1-0 (H1.0 linker histone)
- ICAM1 (intercellular adhesion molecule 1)
- IFI27 (interferon alpha inducible protein 27)
- IFI44L (interferon induced protein 44 like)
- IFIT1 (interferon induced protein with tetratricopeptide repeats 1)
- IGHM (immunoglobulin heavy constant mu)
- INHBA (inhibin subunit beta A)
- IRF9 (interferon regulatory factor 9)
- ISG15 (ISG15 ubiquitin like modifier)
- ISG20 (interferon stimulated exonuclease gene 20)
- KRT7 (keratin 7)
- MT1X (metallothionein 1X)
- MTUS1 (microtubule associated scaffold protein 1)
- MUC1 (mucin 1, cell surface associated)
- NEDD9 (neural precursor cell expressed, developmentally down-regulated 9)
- NEFL (neurofilament light chain)
- NFKBIA (NFKB inhibitor alpha)
- NUPR1 (nuclear protein 1, transcriptional regulator)
- PDE4DIP (phosphodiesterase 4D interacting protein)
- PKIG (cAMP-dependent protein kinase inhibitor gamma)
- PLSCR1 (phospholipid scramblase 1)
- S100A2 (S100 calcium binding protein A2)
- SC5D (sterol-C5-desaturase)
- SERPINF1 (serpin family F member 1)
- SMCO4 (single-pass membrane protein with coiled-coil domains 4)
- SORL1 (sortilin related receptor 1)
- STAT1 (signal transducer and activator of transcription 1)
- TAP1 (transporter 1, ATP binding cassette subfamily B member)
- TCIM (transcriptional and immune response regulator)
- THBS2 (thrombospondin 2)
- TRIM29 (tripartite motif containing 29)
- TUBB2A (tubulin beta 2A class IIa)

Decreased expression (37):
AKR1B1, BEX1, CCND1, CLIC4, COL4A5, CPVL, DUSP6, EEF1A2, EGR1, FJX1, FOSL1, FRZB, GLDC, GLRX, HBB, IGFBP2, ITGA6, KCNMA1, KHDRBS3, LSM4, MAPK13, MYBL1, NETO2, NR4A2, NT5E,
PHLDA1, REEP1, RRS1, SRSF7, STK10, STX1A, TBX2, TGFBR2, TLE1, TSPAN4, WT1, XIST
